LJP005 HS578T 3H-NVP-AUY922-3.33
Homo sapiens, Enrichr library LINCS L1000 Chem Pert

Set type: genes differentially expressed after treatment with a drug or compound
Resource: https://clue.io/

Up-regulated or higher (52):
APBB2, ASNS, BAG3, CDK17, CDK2AP2, CHAC1, CLU, CRELD2, CXCL13, CXCL14, CXCL5, DDIT3, DDIT4, DNAJB1, DNAJB4, DUSP1, FOLR1, GDF15, H2BC8, HERPUD1, HMOX1, HSP90AB1, HSPA1A, HSPA6, HSPA8,
HSPD1, HSPH1, IFRD1, IGHM, IGKV1-5, IGKV4-1, IGLV3-19, MALL, NIBAN1, NR4A1, OGFRL1, PELI1, PLK2, PMAIP1, PPP1R15A, PPP1R16B, PSAT1, PTP4A1, RGS1, RGS2, SEL1L3, TACSTD2, TBL1X, TNNC1, TPD52,
USP6NL, XBP1

Down-regulated or lower (33):
ADRB2, ALDH1A3, AREG, BEX1, CDH2, CTSG, CYP1B1, DSP, F13A1, FOSL1, GBP1, GZMB, H4C3, HOXA5, IER3, KRT7, LOC728855, MYBL1, NDUFC2, NFKBIA, PTX3, RPA3, S100A8, S100A9, SELENOP,
SGCB, SLC5A6, SPART, STON1, TCFL5, TES, TIPARP, VCAN
